# Top Oligodendrocyte-Expressed Genes In Humans And Mice PMID29892006

Organism: Mus musculus
Source: Enrichr library HDSigDB Mouse 2021
Set type: gene signatures collected for Huntington's disease research
Resource: https://www.hdinhd.org/

Genes (967):
Cmtm5 Cyb5a Psmb1 Rhou Ankrd46 Fnbp1 Septin8 Tsc22d3 Atp2c1 Amph Rpl5 Ppia Lpar1 Arf4 Tnr Hp1bp3 Enpp4 Agpat4 Pde8a Usp54 Plekha1 Vps29 Arpp19 Pdlim2 Rtn4
Cat Dctn4 Sez6l2 Bcap31 Atp6v1a Eef1a1 Cyfip2 Hnrnpr Efhd1 Itm2b Evi2a Ywhab Paics Gdi1 Ndrg2 Rps14 Plat Ahcyl1 Map1lc3b Gnb4 Atp1b1 Rpl10-ps3 Ankrd12 Lpgat1 Elovl5
Calm2 Npm1 Vdac2 Cwc15 Ywhaq Ghitm Rasgef1b Fxr1 Huwe1 Erbb4 Eif4b Pllp Fis1 Sec11c Nudt3 Oga Eif3e Sema4d Lancl1 Slain1 Dnaja1 Zfand5 Litaf Shroom2 Rpl14
S100a16 Prrc2c Rab10 Bcat1 Cd63 Acap2 Asrgl1 Psd3 Nrxn1 Rps16 Rps27 Arhgap5 Hspa8 Ppp2r2a Kdm5a Atp6v0b Dnajb2 Secisbp2l Cox7a2 Naca Hmgcs1 Megf10 Mapt Npc2 Degs1l
Srrm2 Scarb2 Rps5 Wnk1 Fosb Nbr1 Cct3 Cd164 Rap1a Ppt1 Kif21a Cpe Actr10 Srp14 Abi2 Hsd17b12 Fam168a Rps27a Snx6 Nemf Pkp4 Ppp1cb Klhl4 Septin2 Elavl3
Plod1 Rps6 Rock1 Sema5a Bpgm Plp1 Mrfap1 Sec62 Gprc5b Papss1 Ank3 Taldo1 Bace1 Ndufs2 Megf9 Sel1l Rdx Map4k4 Mdm4 Ncam1 Dhcr24 Tbc1d14 Ccp110 Pde8b Qdpr
Nucks1 Sub1 Tpi1 Klf13 Ankrd40 Lrp4 Pon2 Tug1 Scrn1 Plekhb1 Calm1 Hook3 Dixdc1 Paip2 Nras Acot7 Prkar1a Clic4 Fam171b Ywhaz Glud1 Stx12 Rtn1 Acsl1 Baz2b
Dnm3 Wdfy3 Mag Phyhipl Akr1a1 Plaat3 Unc5b Emc7 Fads1 Slc6a6 Ermp1 Arpc5 Sdf4 Slc6a1 Wls Srsf7 Actg1 Sh3glb1 Cltc Gng12 Selenok Psat1 Ppp2ca Rab18 Thrap3
Tmem234 Cadm1 Rhobtb3 Eif3a Kank1 Hspa5 Bub3 Ermn Nisch Ptn Ddx3y Spock3 Psen1 Srpk2 Psmc6 Rbm39 Dst Tm9sf2 Gtf2i Pmm1 Gnptab Tmem106b Ypel5 Otud7b Tra2b
Immt Rnf141 Psip1 Srsf11 Calr Eef1b2 Lrrn1 Gpm6a Rassf2 Lrrc8b Ptprs Eif4e Gdi2 Rad21 Picalm Eif3i Stk39 Plekhh1 Ttll7 Sdha Kmt2c Eif4g2 Clk1 Bcas1 Nkain2
Tmeff1 Far1 Eif5 Clcn3 Snx1 Gas5 Nktr Elovl1 Serinc3 Cct2 Hadhb Ptp4a1 Dstn Btg2 Mtmr6 Acly Glg1 Bnip3l Rps11 Npc1 Hsph1 Mast3 Map4k5 Calm3 Morf4l2
Trip11 Dennd5a Rps9 Kif5b Atp6v1b2 Cdc42se2 Gabarap Napa Arl6ip1 Prdx6 Rps7 Ppp2r1a Rab6a Zbtb20 Ccnl1 Anks1b Rpl13a Ctnna1 Etnk1 Ube2h Cst3 Hnrnpu Kctd3 Abhd4 Atxn7l3b
Bclaf1 Pogk Atf4 Tmem63a Ro60 Prdx1 Tspan7 Enpp6 Set Nipa1 Hnrnph1 Pmp22 Cdh19 Coxfa4 Rpl3 Tppp3 Agap1 Lipa Ktn1 Prnp Cfl2 Zdhhc9 Arap2 Sik3 Ctsa
Dip2b Rbbp4 Marcks Vta1 Srsf3 Tmbim6 Eid1 Nf1 Ensa Samd8 Dctn2 Marcksl1 Fryl Vamp3 Phactr3 Vdac3 Hnrnpdl Gpr37 Cdc42 Tnrc6b Srsf5 Pnisr Snx5 Hnrnpc Tuba1b
Omg Brk1 Nrbp2 Gstm7 Kif1a Wapl Spcs1 Rtn3 Slc1a2 Tmed10 Cnp Cd81 Ptk2 Paqr8 Tspan3 Usp22 Kif1b Mtus1 Gapdhrt2 Specc1 Dpy19l1 Pde4b Rplp2-ps1 Map7 Kndc1
Birc6 Zeb2 Rpl38 Fgf1 Sgk1 Hmgcr Psmb6 St13 Rpl32 Rps20 Gab1 Macf1 Cct5 Glo1 Myrf Cntn1 Tcf12 Fos Dock9 Frmd4b Tulp4 Map6d1 Ckap5 Sema6a Prox1
Glul Cd47 Septin4 Itgb1 Atp6ap2 Gnai1 Kidins220 Mal Uqcrh Mbp Zfr Rhog Luc7l3 Ube2b Dlg1 Taok1 Hmgb1 Glod4 Saraf Nmral1 Ssr3 Rufy3 Ech1 Nfia Ankrd28
Pak1 Tmem278 Dync1h1 Aff4 Fkbp1a Cpm Padi2 Tomm20 Tm9sf3 Nfasc Gabarapl2 Lmbrd1 Foxn2 Eml1 Ywhae Fubp1 Psmc3 Gpbp1 mt-Nd4 Arpc1a Hadh Osbpl1a Sparc Cldnd1 Eno1b
Csl Purb Sar1a Asah1 Rpl18a Cnbp Cntn2 Scin Cox6c Sod1 Ldha Tpt1 Gna12 Gltp Gjb1 Srek1 Tubb4a Lifr Rsrp1 Copa Mob3b Slc38a2 Sumo1 Tmbim1 Rcbtb1
Pura Neat1 Fnta Eif4a2 Pcm1 Atp9a Psap Srrm1 Mbnl2 Jun Cldn11 Ilf2 Gjc3 mt-Nd5 Stmn1 Atp6v0e2 Ptprf Adamts4 Strn Nsd1 Bmpr2 Kcnj10 Skp1 Exoc6b Kmt2e
Atp6v1g1 Cdip1 Wdr26 St18 Prkacb Mog Stx7 Pfn2 Rps3 Chmp5 Pbp2 Kif3a Hspd1 Frmd8 Daam1 Rpl7 Sv2a Ids Efnb3 Kcnq1ot1 Tmem123 Smim7 Dbndd2 Lamp2 Anln
Arf1 Sfpq Gpr155 Rpl4 Dpysl2 Cpeb4 Cbx5 Tecr Slc25a4 Rpl23 Prr5l Adam10 M6pr Clu Erbb3 Dmtf1 Rps19 Ckb Hadha Pip4k2a Rab31 Rab2a Fdft1 Ubb Prrg1
Ndufb11b Pgk1 Klhl5 Peg3 Chn2 Sema6d Rbm5 Cilk1 Hbs1l Eps15 Ddx6 Sparcl1 Nckap1 Slc44a1 Wbp2 Atp2a2 App Mycbp2 Elmo1 Sdhb Pcyt2 Trip12 Psmd1 Add1 Gatm
Hnrnpk Spop Il1rap Phip Tspyl1 Eif1 Ctsb Atf7ip Acat2 Atp6v1d Acsl3 mt-Nd6 Stag2 Cope Epn2 Rpl15 Prune2 Mapre2 Fto Rbx1 Kcna1 Ubc Phldb1 Pmvk Dynll1
Elovl6 Sat1 Morf4l1 Rplp0 Rnf13 Lap3 Sbds Sltm Erbin Pafah1b1 Slc22a23 Mkln1 Apbb2 Capza2 Cdk19 Tpr Atg3 Ptma Elovl7 Crebbp Gnaq Tmem59 Mphosph8 Apc Hip1
Opalin Eef2 Adipor2 Tppp Cadm2 Rpl6 B2m Cisd1 Cnih1 Mtmr2 Rps13 Spag9 Cdc42bpa Ywhag Actb Stmn4 Ddx5 Snap25 Cd9 Hmgn2 Fez1 Ash1l Srsf2 Rnf7 Ppp1r16b
Ndrg1 Mapk1 Fyn Gpatch8 Sf3b1 Sbno1 Aplp1 Fah Chmp2a Cox6b1 Rpl8 Wscd1 Cers2 Ndufb9 Cct7 Leprot Zkscan1 Msmo1 Dbi Adi1 Rps24 Hipk2 Clip3 Fmnl2 Tcp1
Aspa Pja2 Tia1 Abca2 Slc25a5 Itch Egr1 Mpc1 Ddx1 Jam3 Hspa2 Ppp3ca Gpx4 Zmym2 Fabp5 Sar1b Adam22 Calu Cse1l Atp8a1 Nbea Ttyh2 Kif13b mt-Nd1 Fbxo7
Arid4b Atp1a2 Limch1 Tmem50a Ptges3 Gnao1 Aplp2 Tmod2 Med13 Mapre1 Mysm1 Ppp2r5c Txndc16 Slc25a3 Selenow Rap1gds1 Tgoln2 Enoph1 Nucleolin Tpd52 Rps4x Appbp2 mt-Nd2 Rhoa Csde1
Fa2h Ndufv1 Slc35a5 Tax1bp1 Rap2a Anxa5 Copb1 Myl6 Eif4g3 Maged1 Cap1 Slc24a2 Jmjd1c Cox6a1 Psma7 Pls3 Slco3a1 Ttc3 Smc3 Ctsl Aldoa Cryab P4hb Rsrc2 Tacc1
Endod1 Nav1 Ttc1 Atrx Uqcrc2 Csrp1 Smim13 Pik3r1 Fgfr2 Rpsa Camk2n1 Arrdc3 Rack1 Selenof Rhob Map4 Xist Mbnl1 Ado Sort1 Cep97 Slc1a3 Actr1a Brwd1 Cox4i1
Gmfb Nfib Cops2 Vbp1 Gpm6b Lgi3 Trim2 Son Ssr1 Atp6v1e1 Pbrm1 Hspa9 Cdk5 Hsp90ab1 Itgb8 Caprin1 Rbm25 Bzw1 Uqcr11 Ddx3x Nr3c1 Mtdh Tcf4 Ptgds Tmed5
Mtss1 Ccdc88a Mmd2 Trim35 Rnf130 Canx Carhsp1 Zcchc17 Gnb1 Hspe1-rs1 Rbbp6 Gsn Idh1 Rps18 Nipbl Azin1 Reep3 Slc12a2 Mdh1 Eef1d Arl8b Stt3a Ist1 U2surp Spacdr
Clmn Sc5d Dock10 Folh1 Ldhb Plcl1 Rab14 mt-Co1 Herc1 Ddx17 Selenop Ubxn4 Spred1 Serinc5 Lamp1 Pex5l Tspan14 Arsg Ctnnb1 Sqle Septin7 Desi1 Map1a Zbtb38 Reep5
Fbxl5 Gm2a Krit1 Aldh6a1 Bptf Enpp2 Gsk3b Ogt Hsbp1 Cdc42ep2 Insig1 Dync1li2 Tuba1a Sri Gria2 Synj2 Sccpdh Golga7 Csnk1a1 Scp2 Ubl3 Snx30 Cpd Sh3gl3 Tspan2
Tob1 Slc48a1 Tmeff2 Dynlrb1 Tspan15 Atp1a1 Rcan2 Tor1aip2 Sytl2 Ypel2 Rpl21 Spock1 S100b Selenot Cox7c Clasp2 Map1b Ank2 Efcab14 Vapa Tmem33 Dazap2 Thoc2l Hsp90b1 Hint1
Uba3 Apbb1 Add3 Myo6 Ptp4a2 Ubqln1 Pcdh9 Ppp2r3a Gtf3c2 Vmp1 Ankib1 Gas7 Sptbn1 Tmcc3 Ankrd17 Klhl2 Prkcq Tbc1d15 Sugt1 Lrp1b Mon2 Ran Dync1i2 Rictor Atp5pb
Vps35 Hsd17b4 Mdh2 Klhl24 Hbp1 Pafah1b2 Fth1 Tmsb4x Nedd4 Phlpp1 Ociad1 Hsp90aa1 Rac1 Laptm4b Rpl19 Rpl9 Syt11 Gstm2 Ctsd Apod Neo1 Phactr1 Grb14 Ik Serinc1
Malat1 Sf3b2 Atp6ap1 Mobp mt-Cytb Cdc50a Cct8 Hnrnpa2b1 Ptprd Ccni Zdhhc20 Edil3 Hmox2 Anapc5 Ssb Lsamp Sirt2

Study: PMID:29892006
